Set: LJP006 SKBR3 24H-geldanamycin-0.04
Species: Homo sapiens
Database: Enrichr library LINCS L1000 Chem Pert
Set type: genes differentially expressed after treatment with a drug or compound
Resource: https://clue.io/

Up-regulated or higher (72):
- ACSM3 (acyl-CoA synthetase medium chain family member 3)
- ADCY9 (adenylate cyclase 9)
- AKAP9 (A-kinase anchoring protein 9)
- ANKS1A (ankyrin repeat and sterile alpha motif domain containing 1A)
- ARFIP2 (ARF interacting protein 2)
- ARHGAP29 (Rho GTPase activating protein 29)
- AUTS2 (activator of transcription and developmental regulator AUTS2)
- BAG3 (BAG cochaperone 3)
- CA12 (carbonic anhydrase 12)
- CAPN6 (calpain 6)
- CCDC28A (coiled-coil domain containing 28A)
- CCNG1 (cyclin G1)
- CIAO3 (cytosolic iron-sulfur assembly component 3)
- CRYZ (crystallin zeta)
- DAB2 (DAB adaptor protein 2)
- DDAH1 (dimethylarginine dimethylaminohydrolase 1)
- DNAJB1 (DnaJ heat shock protein family (Hsp40) member B1)
- EGF (epidermal growth factor)
- EIF2S3 (eukaryotic translation initiation factor 2 subunit gamma)
- EIF4B (eukaryotic translation initiation factor 4B)
- FAM13A (family with sequence similarity 13 member A)
- FGFR2 (fibroblast growth factor receptor 2)
- FOXD1 (forkhead box D1)
- FXR1 (FMR1 autosomal homolog 1)
- FZD2 (frizzled class receptor 2)
- GLUL (glutamate-ammonia ligase)
- GOLGB1 (golgin B1)
- H2AC6 (H2A clustered histone 6)
- H2BC5 (H2B clustered histone 5)
- HMGCS2 (3-hydroxy-3-methylglutaryl-CoA synthase 2)
- HSP90AB1 (heat shock protein 90 alpha family class B member 1)
- HSP90B1 (heat shock protein 90 beta family member 1)
- HSPA1A (heat shock protein family A (Hsp70) member 1A)
- HSPA6 (heat shock protein family A (Hsp70) member 6)
- HSPA8 (heat shock protein family A (Hsp70) member 8)
- HSPD1 (heat shock protein family D (Hsp60) member 1)
- HSPH1 (heat shock protein family H (Hsp110) member 1)
- IL6ST (interleukin 6 cytokine family signal transducer)
- ITM2C (integral membrane protein 2C)
- JMJD6 (jumonji domain containing 6, arginine demethylase and lysine hydroxylase)
- KIZ (kizuna centrosomal protein)
- KRT19 (keratin 19)
- LAMB1 (laminin subunit beta 1)
- MAGEA3 (MAGE family member A3)
- MAGEA6 (MAGE family member A6)
- MB (myoglobin)
- MFAP5 (microfibril associated protein 5)
- MYL1 (myosin light chain 1)
- MYO6 (myosin VI)
- NEB (nebulin)
- NPRL2 (NPR2 like, GATOR1 complex subunit)
- OGDHL (oxoglutarate dehydrogenase L)
- OLFML3 (olfactomedin like 3)
- OSBPL9 (oxysterol binding protein like 9)
- PCSK6 (proprotein convertase subtilisin/kexin type 6)
- PDCD4 (programmed cell death 4)
- PPP1R3C (protein phosphatase 1 regulatory subunit 3C)
- PROM1 (prominin 1)
- PRUNE2 (prune homolog 2 with BCH domain)
- PVALB (parvalbumin)
- RCN1 (reticulocalbin 1)
- RELN (reelin)
- SEL1L (SEL1L adaptor subunit of SYVN1 ubiquitin ligase)
- SLC5A3 (solute carrier family 5 member 3)
- TOB1 (transducer of ERBB2, 1)
- TOM1L1 (target of myb1 like 1 membrane trafficking protein)
- TOMM34 (translocase of outer mitochondrial membrane 34)
- TPBG (trophoblast glycoprotein)
- TTN (titin)
- XBP1 (X-box binding protein 1)
- XIST (X inactive specific transcript)
- ZNF91 (zinc finger protein 91)

Down-regulated or lower (89):
ABCB6, AKR1B10, ANXA5, ATF3, CCL19, CCL2, CD58, CDC25A, CDC45, CDH2, CDK2, CENPU, CHI3L1, CHST2, COMP, CSTA, DCK, DDX3Y, DHFR, DHRS2, DTL, E2F2, EGR2, EIF4EBP1, EMP1,
ENC1, EZH2, F3, FABP5, FOSB, FOXG1, GPM6A, HLA-DQA1, HLA-DQB1, HOPX, ID1, ID2, ID3, ID4, IER3, IFRD2, IKBKE, INHBA, JAG1, KLF4, KRT6A, KRT6B, KYNU, MARCKSL1, MCM4,
MMD, MT1X, MYBL2, MYH11, NFKBIA, NQO1, PAFAH1B3, PCNA, PEA15, PGAM1, PMEPA1, PNMA1, PNP, POLE2, POP5, PRDX1, PRKCD, PRSS2, PTGDS, PYCR1, RPS4Y1, RRM2, S100A2, S100A7, SCD,
SERPINE1, SERPINE2, SFN, SFRP4, SLC1A4, SLC5A6, SLC7A11, TACSTD2, TAGLN, TM4SF1, TMSB15A, TUBB4B, UBR7, ZWINT
